# nemaline myopathy DOID-3191 mouse GSE3384 sample 976

Organism: Mus musculus
Source: Enrichr library Disease Perturbations from GEO
Set type: genes differentially expressed in disease samples or models against controls
Resource: http://www.ncbi.nlm.nih.gov/geo/

Up-regulated or higher (150):
- Tpm3 (tropomyosin 3, gamma)
- Idh2 (isocitrate dehydrogenase 2 (NADP+), mitochondrial)
- Ldb3 (LIM domain binding 3)
- St3gal5 (ST3 beta-galactoside alpha-2,3-sialyltransferase 5)
- Pfn2 (profilin 2)
- Psmd12 (proteasome (prosome, macropain) 26S subunit, non-ATPase, 12)
- Higd2a (HIG1 domain family, member 2A)
- Atp5f1c (ATP synthase F1 subunit gamma)
- Rpl34 (ribosomal protein L34)
- Cox6a2 (cytochrome c oxidase subunit 6A2)
- Xirp1 (xin actin-binding repeat containing 1)
- Vamp5 (vesicle-associated membrane protein 5)
- Sh3bp1 (SH3-domain binding protein 1)
- Rtn2 (reticulon 2 (Z-band associated protein))
- Myom2 (myomesin 2)
- Ndufb2 (NADH:ubiquinone oxidoreductase subunit B2)
- Mllt3 (myeloid/lymphoid or mixed-lineage leukemia; translocated to, 3)
- Hspa1l (heat shock protein 1-like)
- Ankrd2 (ankyrin repeat domain 2)
- Rps27rt (ribosomal protein S27, retrogene)
- Csrp3 (cysteine and glycine-rich protein 3)
- Oaz2 (ornithine decarboxylase antizyme 2)
- Myoz1 (myozenin 1)
- Pptc7 (PTC7 protein phosphatase homolog)
- Cox7a2 (cytochrome c oxidase subunit 7A2)
- Tmed4 (transmembrane p24 trafficking protein 4)
- Psmc6 (proteasome (prosome, macropain) 26S subunit, ATPase, 6)
- GM19286
- Hadhb (hydroxyacyl-CoA dehydrogenase trifunctional multienzyme complex subunit beta)
- Actn3 (actinin alpha 3)
- Rab12 (RAB12, member RAS oncogene family)
- Sdhb (succinate dehydrogenase complex, subunit B, iron sulfur (Ip))
- Gpam (glycerol-3-phosphate acyltransferase, mitochondrial)
- Prune1 (prune exopolyphosphatase)
- Gm10221 (predicted gene 10221)
- Hsp90ab1 (heat shock protein 90 alpha (cytosolic), class B member 1)
- Myl1 (myosin, light polypeptide 1)
- Gys1 (glycogen synthase 1, muscle)
- Csnk1g2 (casein kinase 1, gamma 2)
- Park7 (Parkinson disease (autosomal recessive, early onset) 7)
- Slmap (sarcolemma associated protein)
- Cog6 (component of oligomeric golgi complex 6)
- Mb (myoglobin)
- Casq1 (calsequestrin 1)
- Mapk12 (mitogen-activated protein kinase 12)
- Atp5f1a (ATP synthase F1 subunit alpha)
- Bin1 (bridging integrator 1)
- Atp5mk (ATP synthase membrane subunit k)
- Myog (myogenin)
- Ndufb5 (NADH:ubiquinone oxidoreductase subunit B5)
- Bag3 (BCL2-associated athanogene 3)
- Ywhag (tyrosine 3-monooxygenase/tryptophan 5-monooxygenase activation protein, gamma polypeptide)
- Tpt1 (tumor protein, translationally-controlled 1)
- H3c14 (H3 clustered histone 14)
- Cisd1 (CDGSH iron sulfur domain 1)
- BC094435 (cDNA sequence BC094435)
- Fxyd1 (FXYD domain-containing ion transport regulator 1)
- Acadl (acyl-Coenzyme A dehydrogenase, long-chain)
- Amot (angiomotin)
- Psmb1 (proteasome (prosome, macropain) subunit, beta type 1)
- Gm10845 (predicted gene 10845)
- Slc25a4 (solute carrier family 25 (mitochondrial carrier, adenine nucleotide translocator), member 4)
- Slc66a2 (solute carrier family 66 member 2)
- Cyc1 (cytochrome c-1)
- Micos10 (mitochondrial contact site and cristae organizing system subunit 10)
- Cnbp (cellular nucleic acid binding protein)
- Ywhaz (tyrosine 3-monooxygenase/tryptophan 5-monooxygenase activation protein, zeta polypeptide)
- App (amyloid beta precursor protein)
- Mgst3 (microsomal glutathione S-transferase 3)
- Tnnc1 (troponin C, cardiac/slow skeletal)
- Ap4s1 (adaptor-related protein complex AP-4, sigma 1)
- Mrpl18 (mitochondrial ribosomal protein L18)
- Rps24 (ribosomal protein S24)
- Myom1 (myomesin 1)
- Tpm2 (tropomyosin 2, beta)
- Rps2 (ribosomal protein S2)
- Aco2 (aconitase 2, mitochondrial)
- Gapdh (glyceraldehyde-3-phosphate dehydrogenase)
- Sem1 (SEM1, 26S proteasome complex subunit)
- Plec (plectin)
- Nr4a1 (nuclear receptor subfamily 4, group A, member 1)
- Acta1 (actin alpha 1, skeletal muscle)
- Slc25a20 (solute carrier family 25 (mitochondrial carnitine/acylcarnitine translocase), member 20)
- Myl2 (myosin, light polypeptide 2, regulatory, cardiac, slow)
- Myl12a (myosin, light chain 12A, regulatory, non-sarcomeric)
- Gaa (glucosidase, alpha, acid)
- Rcan1 (regulator of calcineurin 1)
- Gabarap (gamma-aminobutyric acid receptor associated protein)
- Tnni1 (troponin I, skeletal, slow 1)
- Twf2 (twinfilin actin binding protein 2)
- Sf3a2 (splicing factor 3a, subunit 2)
- H19 (H19, imprinted maternally expressed transcript)
- Fabp3 (fatty acid binding protein 3, muscle and heart)
- Uqcrq (ubiquinol-cytochrome c reductase, complex III subunit VII)
- Uqcr10 (ubiquinol-cytochrome c reductase, complex III subunit X)
- Nfe2l1 (nuclear factor, erythroid derived 2,-like 1)
- Pnpla2 (patatin-like phospholipase domain containing 2)
- Tnnt3 (troponin T3, skeletal, fast)
- Myh1 (myosin, heavy polypeptide 1, skeletal muscle, adult)
- Tnnc2 (troponin C2, fast)
- Nipsnap2 (nipsnap homolog 2)
- Padi2 (peptidyl arginine deiminase, type II)
- Sgip1 (SH3-domain GRB2-like (endophilin) interacting protein 1)
- Uqcrc1 (ubiquinol-cytochrome c reductase core protein 1)
- Ckmt2 (creatine kinase, mitochondrial 2)
- Fyttd1 (forty-two-three domain containing 1)
- Atp2a1 (ATPase, Ca++ transporting, cardiac muscle, fast twitch 1)
- Timm13 (translocase of inner mitochondrial membrane 13)
- Clip1 (CAP-GLY domain containing linker protein 1)
- Jtb (jumping translocation breakpoint)
- Svil (supervillin)
- Atp5f1e (ATP synthase F1 subunit epsilon)
- Mapkapk2 (MAP kinase-activated protein kinase 2)
- Pdlim3 (PDZ and LIM domain 3)
- Ptp4a3 (protein tyrosine phosphatase 4a3)
- LOC674800
- Cs (citrate synthase)
- Fhl1 (four and a half LIM domains 1)
- Cox6c (cytochrome c oxidase subunit 6C)
- Mdh2 (malate dehydrogenase 2, NAD (mitochondrial))
- Txnrd3 (thioredoxin reductase 3)
- Snrpb (small nuclear ribonucleoprotein B)
- Atp6v0e2 (ATPase, H+ transporting, lysosomal V0 subunit E2)
- Ndufb6 (NADH:ubiquinone oxidoreductase subunit B6)
- Pvalb (parvalbumin)
- Zfp703 (zinc finger protein 703)
- Hspb8 (heat shock protein family B (small) member 8)
- Cacna1s (calcium channel, voltage-dependent, L type, alpha 1S subunit)
- Rps3 (ribosomal protein S3)
- Mef2c (myocyte enhancer factor 2C)
- Sgcg (sarcoglycan, gamma (dystrophin-associated glycoprotein))
- Psmd4 (proteasome (prosome, macropain) 26S subunit, non-ATPase, 4)
- Acadm (acyl-Coenzyme A dehydrogenase, medium chain)
- Pdha1 (pyruvate dehydrogenase E1 alpha 1)
- Gng5 (G protein subunit gamma 5)
- Cox7c (cytochrome c oxidase subunit 7C)
- Nrap (nebulin-related anchoring protein)
- Gpc1 (glypican 1)
- Psma3 (proteasome subunit alpha 3)
- Hspd1 (heat shock protein 1 (chaperonin))
- Lmo7 (LIM domain only 7)
- Pdk4 (pyruvate dehydrogenase kinase, isoenzyme 4)
- Hspa1a (heat shock protein family A (Hsp70) member 1A)
- Eif1 (eukaryotic translation initiation factor 1)
- Aldoa (aldolase A, fructose-bisphosphate)
- Ndufc1 (NADH:ubiquinone oxidoreductase subunit C1)
- Atp5mj (ATP synthase membrane subunit j)
- Smdt1 (single-pass membrane protein with aspartate rich tail 1)
- Eef1a2 (eukaryotic translation elongation factor 1 alpha 2)
- Myh7 (myosin, heavy polypeptide 7, cardiac muscle, beta)

Down-regulated or lower (450):
Gstm1, Ces3a, Atp5po, Inhca, Rpl7a, Pdhb, Tmem176b, Cyp3a16, Etfa, Tpi1, Herpud1, Anxa11, Apoa4, Rps11, Hbb-b2, Elob, Mt2, Abcd3, GM20341, Cpt1a, Spop, Tmem70, Sh3bgrl, Serpinc1, Ddt,
Trpc4ap, H2-K1, Gpx3, Reep5, Tuba8, Akr1a1, Cdc42, Tmod3, Prdx3, Myl3, Ly6c1, Ndufb11, Apoa2, Ahsg, Bgn, Mrpl30, Ak4, Tmem250, Ank, Tpp1, Fkbp1a, Upp2, Crip1, Cyb5a, Cyp2d26,
Eif4a2, Cyp2a5, Eng, Hspa8, Vegfb, Hba-a2, Rnasek, Sec16a, H2-D1, Oxct1, Ly6a, Dbi, H2-Q10, Clptm1l, Acss1, Vtn, Slc25a15, Pzp2, Apoa5, Ccn2, Calm1, Errfi1, Adh1, S100a6, Rpl3,
Abcc3, Ghitm, Dscaml1, Rbp4, Rps5, Akr1c6, Gstz1, Rps26, Plg, Sparc, Eef1a1, Fga, Ifitm3, Arxes2, Rnaset2a, Rpl28, Mug3-ps, Gsn, H2-Q7, Adh5, Pigr, Rhob, Timp3, Ubc, Stard10,
Igkc, Mtch2, Tef, Cox6a1, Hspa5, Fh1, Atf4, Anxa2, Gnmt, Rpl41, Atp6v0b, Itgb1, Uqcc1, Cebpa, Phpt1, Sptbn1, Gstk1, Lpin1, Cyb5r3, Ogdh, Fgg, Lyz2, Cavin2, Hsd11b1, Rpl22l1,
Ndufa11, 2310061I04Rik, Me1, Hif1a, Rpl37a, Ndufa13, Gc, Sdhc, Arl6ip1, Cyp2c38, Ahcyl1, Ckm, Rdx, Cd164, Gsta3, Gjb2, Sgk1, Pemt, Sprr1b, Ndufab1, Ccl21a, Ugt1a10, Rps16-ps2, Gstm3, H2-Aa,
Tkt, Ndufs1, Serpina10, Thrsp, Dap, Ctsd, Cnn3, Hadh, Dnaja1, Fah, Atp5c1-ps, Gm15772, Rragc, Cdo1, Agt, Pon1, Rps19, Uqcrc2, Bzw2, Hnrnph1, Serinc3, Cltc, Snx3, Rpl6, Eci1,
Slc25a11, Zfp36l1, Fmc1, Rnase4, Ahnak, Serping1, Ces1d, Ube2l3, Hdgf, Fgb, Pgrmc1, Cyp2c67, Mup7, Cstb, Idh3g, Gm11353, Rpl19, Ifi27, Gas1, Ppia, Rpl7, Rpl13, Atp1b3, Acot13, Rac1,
Serpina1c, Gabarapl1, Mylk, Wfdc21, Igkv6-23, Apoa1, Phyh, Bri3, Atp6v0c, Rpl23a, Itih3, Ech1, Sdhd, Naca, Txnip, Plk3, Tspo, Alb, Itih4, Ambp, Actg1, Comt, Pxmp2, Ugdh, Sar1a,
Tmem129, Uba1, Slc27a5, Acly, Gcdh, Serpind1, B4galt1, Serpina1e, Hspe1, Arg1, Alas1, B2m, Orm1, Ppp1cb, Cyp3a11, Pck1, Plin2, Serpina3n, Cfhr4, Cyp2e1, Timm23, Sox13, Rps6, Scd1, GM19491,
Tram1, Egln1, Cyp4v3, Cat, Rere, Qdpr, Csrp2, Tmsb4x, Kng1, Dstn, Scp2, Serpina1b, Cd63, Ccng1, Hsp90b1, Aldh1a1, Eno1b, Igkv4-68, Nfkb1, Ccl9, Igf1, Rack1, Slc6a13, Mup4, Hmgcs1,
Pcbp1, Ugt2b5, Sod1, Upk3b, Pygm, Gsk3a, Tomm7, Rarres2, Surf4, Hk2, Rgn, Tat, S100a11, F2, Ubb, Acta2, Itm2a, Fbp1, Gm6570, Mup3, Cd74, Hint1, Hpx, Gpr50, Dcn,
Pkm, Cox7b, Cyp2a12, Ptp4a1, Slc25a39, Uqcrb, Gm11847, Dld, Hamp, Cd81, Dmpk, Eif3j1, Pcbp2, C4a, Orm2, Itih2, Tubb5, Hgs, Ndufs3, Apcs, Rps3a1, Serpina6, Tmem205, Lum, Apoc1,
Htra1, Cd1d1, Rplp1, Sult2a2, Cd1d2, Rps18-ps6, Id2, Ppp2r5a, Plbd1, Hp, Cmbl, Cox7a1, Ndufv1, Lrg1, Ndufb8, Cp, Mup5, Adk, Tmem176a, Aldh2, Mup1, C3, Ahcy, Rpl21, MARC2,
Tuba1c, Rpl5, Chchd3, Srebf1, Ang, Ramp1, Acaa1a, Cyp1a2, Rps28, Sec61a2, Mt1, Acaa1b, Cyp2c50, C1qc, Srsf2, Sft2d1, Plp2, Cps1, Ybx1, Pgam1, Zc3h3, Ndufb9, Fasn, Cfi, Ltbp4,
Lrrc58, Slc25a1, Fth1, LOC100048884, Msn, Rps7, Rab9, Retreg1, Rps27a, Tuba1b, Retn, Apoh, Cox5b, Tcn2, Rpl27a-ps4, Cyp2c39, Apoe, Sult3a1, Vkorc1, G6pc1, Suclg1, Aldob, Myadm, Uox, Rdh7,
Cyp2d12, Cav1, Glrx3, Pah, Srpra, Tagln2, Ftl1-ps2, Fkbp4, Fabp1, Apoc4, Slc38a4, Cebpb, Nnt, Inmt, Ces1c, Serpina1a, Cyp2d10, Sumo3, Mrpl52, Adipoq, Itm2b, Hmox1, Rsrp1, Stard7, Morf4l1,
Serpinh1, Slc25a47, Ptma, Ly6e, Cst3, Grcc10, Fndc1, Gnai2, Ndrg1, Acaa2, Rpl10, Rps10, Serp1, Ptms, Elovl5, Rpl36, Fmo1, Tuba1a, Ndufa8, Cfd, Emp1, Cfl1, Pgk1, Prdx1, Hgfac

Study: GSE3384
